GSE157049,GSE157051 6 V 3 METFORMIN MOUSE
Mus musculus, Enrichr library RummaGEO DrugPerturbations 2025

Study: GSE157049, GSE157051
Set type: genes differentially expressed after treatment with a drug or compound
Resource: https://rummageo.com/

Up-regulated or higher (8):
- Endog (endonuclease G)
- Acmsd (amino carboxymuconate semialdehyde decarboxylase)
- Slc33a1 (solute carrier family 33 (acetyl-CoA transporter), member 1)
- Prelid3a (PRELI domain containing 3A)
- Rundc3a (RUN domain containing 3A)
- Mlec (malectin)
- Adi1 (acireductone dioxygenase 1)
- Pde6c (phosphodiesterase 6C, cGMP specific, cone, alpha prime)

Down-regulated or lower (11):
Colec11, Fgf10, Lrrc17, Col14a1, Pla2g7, Plac9, Nid1, Sptbn1, Lamb1, Inpp5d, Edil3
